# CPC007 PC3 6H-BRD-A58924247-10.0

Organism: Homo sapiens
Source: Enrichr library LINCS L1000 Chem Pert
Set type: genes differentially expressed after treatment with a drug or compound
Resource: https://clue.io/

Up-regulated or higher (109):
ABCA1, ADCY2, ADH5, AK2, AKAP8L, AKR1C3, ALDH18A1, ALDOB, ANKMY1, APOE, ARHGAP33, ARHGEF15, ARHGEF3, ASTN2, ATP1A1, AURKB, BMP1, C11ORF48, C5, CAPZA2, CASP1, CASP8, CCHCR1, CCL25, CDHR1,
CENPC, CFH, CIB2, CLDN7, CLN3, CMAS, COL1A1, CRBN, CRY2, CYP2R1, DBH, DCAF11, DDX18, DDX28, DICER1, DTL, DVL1, EMC7, EML3, EPOR, ERG, ERGIC3, ERLIN1, FOXC2, GAPDH,
GAS2, GNAS, HADHA, HDC, HEBP1, HEMK1, HIGD1B, HLF, HLTF, HNF4G, HOMER2, HSD17B11, HSP90B1, HSPH1, IGHM, JPT2, KBTBD2, KCNMA1, LAP3, LOXL1, NOSIP, NPEPL1, NPR2, NR3C1, NUP214,
OGT, PHGDH, PHKB, PKLR, PKP3, PLXNA1, PPCDC, PPP1R14B, PTK2B, PTMA, RAD51C, REEP4, RFPL2, RFX1, RGS5, RPA1, RPL18, RREB1, SIKE1, SLC22A1, SLC27A3, SLC3A2, SMC1A, SOX11, SSTR3,
STIMATE, SYNGR3, TANC2, TBXA2R, TM2D3, VAV3, XPNPEP2, ZNF329, ZNF586

Down-regulated or lower (67):
- KIAA0319L (KIAA0319 like)
- ALDH1A2 (aldehyde dehydrogenase 1 family member A2)
- DDX3Y (DEAD-box helicase 3 Y-linked)
- BLNK (B cell linker)
- BMP15 (bone morphogenetic protein 15)
- DRD1 (dopamine receptor D1)
- BDH2 (3-hydroxybutyrate dehydrogenase 2)
- GRK3 (G protein-coupled receptor kinase 3)
- AKR1C1 (aldo-keto reductase family 1 member C1)
- ATN1 (atrophin 1)
- CDC14B (cell division cycle 14B)
- COPB2 (coat protein complex I subunit beta 2)
- HAUS7 (HAUS augmin like complex subunit 7)
- CROCCP3 (CROCC pseudogene 3)
- NRSN2 (neurensin 2)
- CACNB2 (calcium voltage-gated channel auxiliary subunit beta 2)
- ODR4 (odr-4 GPCR localization factor homolog)
- CCDC28B (coiled-coil domain containing 28B)
- RPN1 (ribophorin I)
- CYLC1 (cylicin 1)
- DAXX (death domain associated protein)
- MAPKAPK2 (MAPK activated protein kinase 2)
- API5 (apoptosis inhibitor 5)
- HAMP (hepcidin antimicrobial peptide)
- ARHGAP33 (Rho GTPase activating protein 33)
- NUS1P3 (NUS1 pseudogene 3)
- RUVBL1 (RuvB like AAA ATPase 1)
- PPP6R1 (protein phosphatase 6 regulatory subunit 1)
- TMCO1 (transmembrane and coiled-coil domains 1)
- MFSD1 (major facilitator superfamily domain containing 1)
- AHCYL2 (adenosylhomocysteinase like 2)
- KRT31 (keratin 31)
- BTN3A1 (butyrophilin subfamily 3 member A1)
- DCAF6 (DDB1 and CUL4 associated factor 6)
- ASB1 (ankyrin repeat and SOCS box containing 1)
- ARHGDIA (Rho GDP dissociation inhibitor alpha)
- PDE4DIP (phosphodiesterase 4D interacting protein)
- COPS7B (COP9 signalosome subunit 7B)
- STAT5B (signal transducer and activator of transcription 5B)
- CHIC2 (cysteine rich hydrophobic domain 2)
- ID4 (inhibitor of DNA binding 4)
- HAPLN1 (hyaluronan and proteoglycan link protein 1)
- HROB (homologous recombination factor with OB-fold)
- COPZ1 (coat protein complex I subunit zeta 1)
- PRR7 (proline rich 7, synaptic)
- ASS1 (argininosuccinate synthase 1)
- CPSF7 (cleavage and polyadenylation specific factor 7)
- NRIP1 (nuclear receptor interacting protein 1)
- BNIP3L (BCL2 interacting protein 3 like)
- SLC5A6 (solute carrier family 5 member 6)
- DNMBP (dynamin binding protein)
- OXCT1 (3-oxoacid CoA-transferase 1)
- ASAP3 (ArfGAP with SH3 domain, ankyrin repeat and PH domain 3)
- CD84 (CD84 molecule)
- BCAT1 (branched chain amino acid transaminase 1)
- AJAP1 (adherens junctions associated protein 1)
- CLN3 (CLN3 lysosomal/endosomal transmembrane protein, battenin)
- ACSBG1 (acyl-CoA synthetase bubblegum family member 1)
- BPIFA1 (BPI fold containing family A member 1)
- HTR3A (5-hydroxytryptamine receptor 3A)
- HBB (hemoglobin subunit beta)
- EGFR (epidermal growth factor receptor)
- DDX3X (DEAD-box helicase 3 X-linked)
- B3GALT2 (beta-1,3-galactosyltransferase 2)
- CIAO3 (cytosolic iron-sulfur assembly component 3)
- AURKA (aurora kinase A)
- RECK (reversion inducing cysteine rich protein with kazal motifs)
